Set: Vinblastine (sulfate)_A-172
Species: Homo sapiens
Database: Harmonizome dataset Tahoe Therapeutics Tahoe 100M Perturbation Atlas
Description: Vinblastine (sulfate) perturbation in A-172 cell line (Tahoe Therapeutics)
Set type: drug perturbation
Association: gene-drug perturbation associations by differential expression of gene following drug perturbation
Measurement: gene expression by RNA-seq

Increased expression (100):
- IGFBP3 (insulin like growth factor binding protein 3)
- HSPA5 (heat shock protein family A (Hsp70) member 5)
- HSP90B1 (heat shock protein 90 beta family member 1)
- KCNMA1 (potassium calcium-activated channel subfamily M alpha 1)
- ABCA1 (ATP binding cassette subfamily A member 1)
- MDM2 (MDM2 proto-oncogene)
- STAT1 (signal transducer and activator of transcription 1)
- HDAC9 (histone deacetylase 9)
- TRIO (trio Rho guanine nucleotide exchange factor)
- FN1 (fibronectin 1)
- NAV2 (neuron navigator 2)
- SP100 (SP100 nuclear body protein)
- GBE1 (1,4-alpha-glucan branching enzyme 1)
- SLC39A11 (solute carrier family 39 member 11)
- HNRNPA2B1 (heterogeneous nuclear ribonucleoprotein A2/B1)
- B2M (beta-2-microglobulin)
- SAMD9 (sterile alpha motif domain containing 9)
- S100A10 (S100 calcium binding protein A10)
- PDIA3 (protein disulfide isomerase family A member 3)
- CSTB (cystatin B)
- SUCNR1 (succinate receptor 1)
- RIGI (RNA sensor RIG-I)
- MX2 (MX dynamin like GTPase 2)
- IFI16 (interferon gamma inducible protein 16)
- PARP14 (poly(ADP-ribose) polymerase family member 14)
- EIF2AK2 (eukaryotic translation initiation factor 2 alpha kinase 2)
- LDHA (lactate dehydrogenase A)
- VIM (vimentin)
- RHOBTB3 (Rho related BTB domain containing 3)
- VCL (vinculin)
- SQSTM1 (sequestosome 1)
- RSAD2 (radical S-adenosyl methionine domain containing 2)
- SEPTIN7 (septin 7)
- HSP90AB1 (heat shock protein 90 alpha family class B member 1)
- IFITM1 (interferon induced transmembrane protein 1)
- IFIT3 (interferon induced protein with tetratricopeptide repeats 3)
- LHFPL2 (LHFPL tetraspan subfamily member 2)
- IFITM3 (interferon induced transmembrane protein 3)
- OGA (O-GlcNAcase)
- MSI2 (musashi RNA binding protein 2)
- FNDC3B (fibronectin type III domain containing 3B)
- SPTBN1 (spectrin beta, non-erythrocytic 1)
- CANX (calnexin)
- MEIS2 (Meis homeobox 2)
- ITGA2 (integrin subunit alpha 2)
- IGFN1 (immunoglobulin like and fibronectin type III domain containing 1)
- PRELID2 (PRELI domain containing 2)
- PKM (pyruvate kinase M1/2)
- MACF1 (microtubule actin crosslinking factor 1)
- PRKAG2 (protein kinase AMP-activated non-catalytic subunit gamma 2)
- PLOD2 (procollagen-lysine,2-oxoglutarate 5-dioxygenase 2)
- AFF4 (ALF transcription elongation factor 4)
- KLF7 (KLF transcription factor 7)
- HIVEP2 (HIVEP zinc finger 2)
- STC1 (stanniocalcin 1)
- HS3ST3A1 (heparan sulfate-glucosamine 3-sulfotransferase 3A1)
- XPO1 (exportin 1)
- TUFT1 (tuftelin 1)
- RUNX1 (RUNX family transcription factor 1)
- DDX60L (DExD/H-box 60 like)
- CALR (calreticulin)
- TPM3 (tropomyosin 3)
- FBXL7 (F-box and leucine rich repeat protein 7)
- ZNF292 (zinc finger protein 292)
- HNRNPU (heterogeneous nuclear ribonucleoprotein U)
- JMJD1C (jumonji domain containing 1C)
- BACE2 (beta-secretase 2)
- NAV1 (neuron navigator 1)
- DST (dystonin)
- LRRFIP1 (LRR binding FLII interacting protein 1)
- SMC4 (structural maintenance of chromosomes 4)
- ANXA2 (annexin A2)
- CD109 (CD109 molecule)
- RNF213 (ring finger protein 213)
- KMT2E (lysine methyltransferase 2E (inactive))
- HELZ (helicase with zinc finger)
- BHLHE40 (basic helix-loop-helix family member e40)
- DIRAS3 (DIRAS family GTPase 3)
- P4HA1 (prolyl 4-hydroxylase subunit alpha 1)
- SH3KBP1 (SH3 domain containing kinase binding protein 1)
- PRSS23 (serine protease 23)
- PRKCE (protein kinase C epsilon)
- IGF2BP3 (insulin like growth factor 2 mRNA binding protein 3)
- BZW1 (basic leucine zipper and W2 domains 1)
- GULP1 (GULP PTB domain containing engulfment adaptor 1)
- CENPF (centromere protein F)
- GOLGA4 (golgin A4)
- MYOF (myoferlin)
- PARP9 (poly(ADP-ribose) polymerase family member 9)
- LRRC17 (leucine rich repeat containing 17)
- WSB1 (WD repeat and SOCS box containing 1)
- MSANTD3 (Myb/SANT DNA binding domain containing 3)
- PDE4D (phosphodiesterase 4D)
- IFI6 (interferon alpha inducible protein 6)
- CTNNA1 (catenin alpha 1)
- ITPRID2 (ITPR interacting domain containing 2)
- PMP22 (peripheral myelin protein 22)
- WWTR1 (WW domain containing transcription regulator 1)
- MMP12 (matrix metallopeptidase 12)
- DGKG (diacylglycerol kinase gamma)

Decreased expression (100):
- SERPINE1 (serpin family E member 1)
- TMSB10 (thymosin beta 10)
- SPARC (secreted protein acidic and cysteine rich)
- KCNQ5 (potassium voltage-gated channel subfamily Q member 5)
- ADAMTS6 (ADAM metallopeptidase with thrombospondin type 1 motif 6)
- CDH13 (cadherin 13)
- ANKRD1 (ankyrin repeat domain 1)
- CRIM1 (cysteine rich transmembrane BMP regulator 1)
- COL8A1 (collagen type VIII alpha 1 chain)
- AKAP12 (A-kinase anchoring protein 12)
- PODXL (podocalyxin like)
- NDRG1 (N-myc downstream regulated 1)
- FLNB (filamin B)
- EXT1 (exostosin glycosyltransferase 1)
- OXTR (oxytocin receptor)
- MYL12A (myosin light chain 12A)
- MT2A (metallothionein 2A)
- GARS1 (glycyl-tRNA synthetase 1)
- LOX (lysyl oxidase)
- ABI3BP (ABI family member 3 binding protein)
- LOXL2 (lysyl oxidase like 2)
- MYL12B (myosin light chain 12B)
- DLG1 (discs large MAGUK scaffold protein 1)
- PDE1C (phosphodiesterase 1C)
- PLAT (plasminogen activator, tissue type)
- FBN1 (fibrillin 1)
- TXNRD1 (thioredoxin reductase 1)
- TUBB4B (tubulin beta 4B class IVb)
- AKT3 (AKT serine/threonine kinase 3)
- AHNAK (AHNAK nucleoprotein)
- ACTG1 (actin gamma 1)
- UAP1 (UDP-N-acetylglucosamine pyrophosphorylase 1)
- PHLDB2 (pleckstrin homology like domain family B member 2)
- SAMD4A (sterile alpha motif domain containing 4A)
- GAPDH (glyceraldehyde-3-phosphate dehydrogenase)
- SMURF2 (SMAD specific E3 ubiquitin protein ligase 2)
- LMO7 (LIM domain 7)
- SIPA1L3 (signal induced proliferation associated 1 like 3)
- KRT81 (keratin 81)
- ELL2 (elongation factor for RNA polymerase II 2)
- KLF6 (KLF transcription factor 6)
- PTPRF (protein tyrosine phosphatase receptor type F)
- CCND1 (cyclin D1)
- PFN1 (profilin 1)
- COL3A1 (collagen type III alpha 1 chain)
- PEA15 (proliferation and apoptosis adaptor protein 15)
- THBS2 (thrombospondin 2)
- SLC38A2 (solute carrier family 38 member 2)
- TM4SF1 (transmembrane 4 L six family member 1)
- RPL23 (ribosomal protein L23)
- MT1X (metallothionein 1X)
- RABGEF1 (RAB guanine nucleotide exchange factor 1)
- SCD (stearoyl-CoA desaturase)
- RPL12 (ribosomal protein L12)
- CCN2 (cellular communication network factor 2)
- PALM2AKAP2 (PALM2 and AKAP2 fusion)
- TIMP2 (TIMP metallopeptidase inhibitor 2)
- CAVIN1 (caveolae associated protein 1)
- ACTN4 (actinin alpha 4)
- POTEF (POTE ankyrin domain family member F)
- PLCB4 (phospholipase C beta 4)
- BSG (basigin (Ok blood group))
- FMN2 (formin 2)
- CREB5 (cAMP responsive element binding protein 5)
- TUBB (tubulin beta class I)
- RPS19 (ribosomal protein S19)
- ZFP36L1 (ZFP36 like 1 zinc finger CCCH-type)
- FEZ2 (fasciculation and elongation protein zeta 2)
- RPL35A (ribosomal protein L35a)
- TPT1 (tumor protein, translationally-controlled 1)
- SEMA5A (semaphorin 5A)
- MPP7 (MAGUK p55 scaffold protein 7)
- RACK1 (receptor for activated C kinase 1)
- MICAL2 (microtubule associated monooxygenase, calponin and LIM domain containing 2)
- UGCG (UDP-glucose ceramide glucosyltransferase)
- EIF1 (eukaryotic translation initiation factor 1)
- ERBIN (erbb2 interacting protein)
- FTL (ferritin light chain)
- SLC25A37 (solute carrier family 25 member 37)
- RPL34 (ribosomal protein L34)
- CELF1 (CUGBP Elav-like family member 1)
- MYL6 (myosin light chain 6)
- RRBP1 (ribosome binding protein 1)
- RPS23 (ribosomal protein S23)
- CDH2 (cadherin 2)
- SOD2 (superoxide dismutase 2)
- PHLDA1 (pleckstrin homology like domain family A member 1)
- ECM1 (extracellular matrix protein 1)
- RPL28 (ribosomal protein L28)
- SMIM44 (small integral membrane protein 44)
- ZBTB7A (zinc finger and BTB domain containing 7A)
- RPS14 (ribosomal protein S14)
- DAB2 (DAB adaptor protein 2)
- SH3RF1 (SH3 domain containing ring finger 1)
- SYNE1 (spectrin repeat containing nuclear envelope protein 1)
- GDI1 (GDP dissociation inhibitor 1)
- SAR1A (secretion associated Ras related GTPase 1A)
- MYADM (myeloid associated differentiation marker)
- EPRS1 (glutamyl-prolyl-tRNA synthetase 1)
- CCDC85A (coiled-coil domain containing 85A)
